Set: SA-1922659
Species: Homo sapiens
Database: Enrichr library LINCS L1000 Chem Pert Consensus Sigs
Set type: genes differentially expressed after treatment with a drug or compound
Resource: https://maayanlab.cloud/sigcom-lincs/#/Download

Up-regulated or higher (246):
ABCC3, ABHD4, ACTA2, AGR2, AHCYL1, AKR1C3, ALOX5, AMIGO2, ANKRA2, ANXA1, ANXA4, ANXA5, APEX1, ARG2, ARID4B, ATF4, ATXN7L3B, BAX, BDH2, BEX3, BIRC3, BTG1, BTG2, CAMLG, CARD10,
CAT, CCNG1, CCR7, CD52, CDC25B, CDH1, CDK4, CEBPB, CHAC1, CHST15, CIRBP, CLC, CLEC11A, CNDP2, COG2, COL10A1, COL15A1, COL3A1, CPA3, CRISPLD2, CRYBG1, CST1, CST3, CSTA, CTNND1,
CTSH, CTSZ, CYP1B1, DAP, DDIT3, DDIT4, DEPTOR, DNAJC12, DNMT1, DPP4, DPYSL3, DTX4, EEF1D, EIF2AK1, EPCAM, EPHX1, FBLN1, FDX1, FEZ1, FHOD3, FLRT3, FST, FTH1, FXYD3, G0S2,
GALNT6, GALNT7, GATA3, GATA6, GBP2, GDF15, GNPAT, GNS, GOLGA8A, GPATCH8, GPC4, GPRC5B, GPX4, GSE1, GTF2I, GULP1, HADHB, HBP1, HEPH, HNMT, HOOK2, HPGD, HSPG2, IER2, IFI44L,
IFIT1, IFITM1, IGBP1, IGSF1, IL1R1, IL7R, INHBB, IRS2, ISG15, IVNS1ABP, JADE2, JAG1, JAM3, JUNB, JUP, KCTD12, KRT14, KRT19, KRT23, KRT5, LAMA3, LAMP5, LCN2, LEF1, LHFPL6,
LPAR6, LRRC15, LYST, MAGED1, MAGED2, MAML1, MID1IP1, MKNK2, MLPH, MMD, MMP11, MMP7, MOAP1, MS4A3, MTMR11, NBR1, NCOA4, NEU1, NFKBIA, NONO, OBSL1, OLFM4, OLFML3, ORAI3, OS9,
OSR2, OXA1L, PAN2, PAPSS1, PCBP2, PCTP, PDCD4, PDE8A, PDGFC, PDGFD, PDIA3, PDZK1IP1, PEG10, PEG3, PER3, PFKM, PHYH, PIK3IP1, PJA1, PLXNB2, PNRC1, PPM1H, PSAP, PSAT1, PYCARD,
QPCT, QPRT, RAB38, RAB9A, RADX, RAP2A, RCBTB2, RGCC, RGS5, RHOBTB3, ROBO1, S100A10, S100A7, S100A9, SCD, SCGB2A1, SCGB2A2, SCNN1A, SERINC5, SERPINA1, SH3YL1, SIDT2, SINHCAF, SLC25A6, SLC38A2,
SNAP23, SORL1, SOX9, SPG11, SPINK1, SPINT1, SRC, STAR, SULT1C2, SYNE2, SYNPO, TACSTD2, TCF7, THBS2, TMC5, TMEM204, TMX4, TNFAIP2, TNFSF10, TNIK, TNIP1, TNS3, TOB1, TOX3, TPP1,
TRIB2, TRIB3, TRIM22, TRIM29, TSC22D1, TSC22D3, TSPAN31, TSPAN8, TST, TXNIP, UBR7, USP3, VAT1, VGLL4, VPS13C, VWA5A, ZFAND5, ZFP36L1, ZFP36L2, ZHX2, ZNF83

Down-regulated or lower (247):
TSPAN13, KRT34, THOC7, MAP7, HPRT1, AKAP12, DYNLL1, PLOD2, TRIP13, C1QA, C1QB, GAP43, FABP1, GRIA2, RPP40, FXYD1, CKS1B, DRAP1, RUBCNL, PBK, IGF2BP3, UBE2C, ADAM9, AIM2, MT1X,
NBL1, RRP15, REEP1, DCK, SPHK1, ACTC1, COXFA4L2, NRN1, ANGPTL4, KIF18B, EREG, SCG5, PRKCB, PDE4B, CXCL8, GPM6A, TXN, SRPX2, SRGN, GBP1, ARAP2, POLE2, CDC6, JPT1, NME1,
STMN1, DLGAP5, MNAT1, NNMT, FLNC, MARCO, SACS, UAP1, HSD11B1, MT1E, KLF4, PLA2G15, MT1H, BMP2, MRPL42, AMD1, KAT2B, MELK, IL11, CLCA4, ZNF185, CNTNAP1, CDK1, CCNA2, CSE1L,
RGS4, MAGEB2, PGAM1, CCNF, TNFRSF12A, UBE2S, RND3, NPTX1, SS18L2, ATP6V1D, BIRC5, NUCB2, TK1, ETNPPL, CXCL1, GCLM, COL9A3, STX1A, GLYAT, MCUR1, SERPINE2, CDC25A, CDH2, LSM5, PSMD14,
SPOCK1, PCNA, PCK1, TYMS, TMEM47, DIO2, SLC27A5, TATDN2, TNC, PDE2A, TPRKB, AMPH, DUSP2, HOPX, TMEM160, FABP5, VBP1, TMEM158, TAC1, CSK, FAM162A, ELK3, PMP2, LYVE1, UGDH,
ACOT7, NUP58, SPC25, TSPAN5, HSP90AA1, MAP1A, NUP85, PXMP2, SUV39H1, PRC1, CENPU, CXCL11, ENO1, BCHE, ICAM1, TSPAN6, SH3BGRL3, PRPSAP1, RRBP1, NEFM, KDM5D, RAD51AP1, GRB2, CDH18, GPRC5A,
UBA6, ECM1, BAG2, UPK1B, GAL, ESPL1, TUBB3, PWP2, SCRG1, FERMT2, EPHB2, CLIC4, PRKCZ, KIF15, CTPS1, TCF4, HLA-DMA, AK4, PSMD2, CDC20, POLR3G, BMI1, PCOLCE2, COBL, GGH,
RFC5, FOSL1, GLIPR1, S100B, CYP2J2, MCOLN1, RBP4, SLC2A5, PTHLH, ENO2, SLN, SERPIND1, NF2, ANKRD12, STOM, PHACTR1, MRPL12, GNAL, CLIC2, KPNA2, CPS1, SDC2, PRDX1, CYP2A6, KLHL21,
TOP2A, SPINK5, TUBB4B, MLF1, PRG4, BCAP29, ME1, PARP2, FBXO11, RUVBL2, MICB, GNPTAB, C1R, ARPC5L, CD320, ADM, EIF5, KCND3, TBCB, UBE3C, DNAJA1, HPD, SRM, CAP2, PLA2G2A,
CBR3, PIMREG, MMP3, RSRC1, ARC, SMTN, EPN2, DES, PSMC6, PSMC3IP, PLBD1, ATF5, CXCL9, PSMD12, JMJD6, SLC17A7, CYB5R2, CENPX, MT1M, AQP4, WDR47, HMOX1
